Organism: Homo sapiens
Source: Enrichr library Sciplex Drug Perturbation Signatures 2025
Set type: genes differentially expressed after treatment with a drug or compound
Resource: https://jaspar.elixir.no/

Up-regulated or higher (500):
NAP1L4, SET, KRT18, SLC7A5, ARPC3, RHBDL3, PDIA3, UBA52, MAF1, RHOT1, GCLC, RPLP0, DEPDC5, HDGF, CUEDC1, BSG, PLD5, DHRS3, CCNY, FAM13B, ANXA1, XRCC5, TDRD3, TRAK2, TTI1,
VRK2, MEF2A, SLC1A5, SRBD1, MMAB, MYH14, TPI1, AKR1C3, SNRPA, EEF2, RPS16, NTRK3, CD320, TMEM156, DYNC1LI2, MGST3, SLC10A7, PCK2, PTPRA, SLC38A1, PALB2, EBNA1BP2, GPD2, AP1G1, NUCKS1,
SMAD6, CCT2, DNAJC5, KRT8, INTS9, ANLN, SMIM44, AKR1C2, SLC3A2, PGAP1, AHNAK2, LAMP2, CLPTM1, MTUS1, PDIA6, LCMT1, PHLDB2, SRSF10, MARK2, AKR1B10, SDC1, PPP3CA, ZHX2, SARAF, UBL4A,
PHF14, RPL37, ABI1, BRIP1, RPL5, LDHA, PCBP1, RPS27A, OSGIN1, SNX24, NOP58, RPL27, IQCK, TGOLN2, UBASH3B, COPS9, PDXK, SMARCA4, PTMA, HSP90AA1, CAPNS1, TXN2, TOR1AIP2, IGF1R, FBXO34,
ZC3H3, ANKRD26, UEVLD, CHD4, TRAM1, IGSF11, GCLM, RAB40C, CLTC, CEACAM6, RACK1, PSMA4, CTSD, RPS17, FUCA2, GAPDH, RPL3, LGR4, TMEM123, AARS1, TARS1, CDR2, ARPC4-TTLL3, MYO10, CTSL,
SCD, PDCD6IP, CCNYL1, ANKRD27, VPS36, RPS21, ATP5F1E, RPL13A, ALG8, CADPS2, CYB5D2, TAGLN2, HCFC1, FARSB, RAB35, SFTPA2, IRAK1, EIF3K, OXA1L, HFE, MAP3K20, NUP153, SRSF11, AKR1C1, SAE1,
POLR2L, IGFBP4, YWHAG, RNF13, ZNF106, TKT, ARHGAP32, RPL38, UBAP2L, RBM39, RPS3, UPF3A, NQO1, TUBB, THOC2, GGA3, CXADR, DNMT1, BTBD7, CRTAP, RARS2, PTPN11, SRP14, ANP32A, CALM1,
AMBRA1, PPIA, LSM12, RPL8, GANAB, APTX, CLIP1, RPL29, VAMP2, TMSB10, PUM1, ZNF800, ALDH1A1, GSTP1, ARSL, KDM3B, PTPRJ, TRIM4, BLVRA, RPS29, OS9, ATG7, HLCS, PARN, SERINC1,
RPL4, RSRC1, MYH10, PDLIM5, GPAA1, PTMS, PRIM2, ZC3H18, TCEA1, SRGN, ANKRD11, LCOR, TRAP1, HEXA, YWHAE, MEGF9, XPO6, NME1, HMGB1, HSP90B1, GNAS, DENND5A, MRFAP1, BRI3BP, PKM,
LARS2, CYP20A1, GNB5, SLC35F2, UBA6, CENPK, AP2A1, NT5DC2, LAMTOR1, PSPC1, SYNGR2, MCM8, OXR1, LSM14A, RPL11, PCYOX1, CLINT1, SEMA4B, SLC38A9, CA12, IL6ST, RPS4X, PPFIBP2, SEC16A, SRSF5,
PTPN21, KRT81, COX8A, ACTG1, PRPF8, ILF3, TBC1D2B, ERGIC3, RPL15, SSBP2, RNFT2, RPL7A, GAPVD1, MKI67, NRP1, RPL30, DHX33, PLEKHG2, IMPA2, KAT6A, PTBP1, GDE1, AMMECR1, SINHCAF, DHX37,
HNRNPF, PABPC1, SLC7A1, WDR41, CAP1, SH2D4A, MAML2, RPS11, RPL6, TM7SF3, RPL37A, RNASE12, NUP210, CCDC14, ATF4, RPL31, ZNF146, ERBIN, EXOC6B, CD151, CSE1L, UQCRC1, CLOCK, TMCC1, UBC,
SEC63, PRDX1, PPP2R5C, C1S, YWHAB, POLE, SAMD4B, RPL18, GSTO1, NAPB, SUZ12, COP1, CBR1, IGFBP3, USP40, ACER3, MAFG, LARS1, ARRB2, EP400, CCNI, ARID2, CGGBP1, MRPL3, PLEKHA5,
HSP90AB1, RPS15, GEMIN5, CTTN, PHGDH, THUMPD1, PHB2, PSMD7, SLC7A11, GIGYF2, ZRANB3, FBXO11, ENO1, ANK2, RPSA, CSNK1G3, KIF5B, SRPK2, VIM, GNG12, LRP6, VPS72, RPS5, CXXC1, MTR,
CD46, GARRE1, MUSK, RPS6KB1, S100A4, CARMIL1, CAVIN1, TUBA1C, NOL10, MAD1L1, KPNB1, METTL2A, IDH3B, ADAM17, NTMT1, SSRP1, ADAM9, SOCS6, RABL6, SEPTIN10, RPS12, PSAT1, LMBR1, TMBIM6, ARID1B,
MRPL12, TK1, FTL, GINS4, RERE, POU2F1, GPAT4, USP47, NOP2, CLU, NUB1, RPS2, RPS19, GNPDA1, SDHA, MRPL13, SERPINB6, IARS1, HDAC8, NR2F2, TPT1, SESTD1, THRAP3, TFPI2, RRM1,
PHC2, DOCK6, NDUFB2, IRF2BP2, RPAIN, SETX, TSPAN3, TRIM9, KHSRP, PSMF1, RNF103-CHMP3, SRSF9, LMAN1, BCL7A, DYNC1LI1, FXR1, NT5DC3, SERF2, CENPF, PPA1, GPRIN3, DPP9, TXNRD1, TRIM28, MARCKS,
PLEC, UBR2, PSMB7, RPS13, MGST2, PDRG1, SNX17, CCND1, ZMPSTE24, CCDC80, FDFT1, LAPTM4B, POLK, TAF12, CALR, THUMPD2, SERGEF, ZNF107, RPS9, UTP20, ACTN4, ZFP14, STMP1, UBE2M, PPRC1,
NT5C3A, NCOA7, TOP1, ZC3HAV1, LOC112694756, CDC42BPA, NOP56, SEC13, PFN1, TBCB, DEGS1, FTH1, S100A10, KRT19, ALPK1, GRB2, RPS14, CCND3, CLIC4, PSMC3, ACOT7, MVD, S100A6, TPGS2, GPX2,
PHPT1, RPL27A, UBE2D3, ENOSF1, IQGAP1, HNRNPA1, SOX4, RPLP1, FXYD5, POTEF, PSMD2, AKT1S1, TASP1, UBE3B, SLC71A2, ALDH3A1, UQCRQ, CCDC47, RPS8, PPM1B, SETD2, SNRPD2, TULP4, ENTPD6, SEPTIN7

Down-regulated or lower (500):
AATF, ABCC1, ABCC2, ABCC3, ABCC4, ABL2, ABTB2, ACACA, ACBD6, ACLY, ACTR3, ADAM10, ADD3, ADGRG6, AGAP1, AHCTF1, AHCYL2, AK1, AKAP13, ANKFY1, ANKRD17, ANKRD30A, ANO6, ANTXR1, ANXA4,
AOPEP, AP3B1, APP, ARHGAP18, ARHGAP26, ARHGAP35, ARHGAP42, ARHGEF11, ARHGEF12, ARHGEF28, ARHGEF3, ARID4B, ARL15, ARPC5, ASAP1, ASCC2, ASH1L, ASPH, ATAD2, ATAD2B, ATOSA, ATP1A4, ATP9B, ATXN2, AUTS2,
AVL9, AXIN1, B4GALT5, BAIAP2L1, BBX, BCAS3, BCL2L1, BDP1, BICC1, BLTP2, BMPR1B, BPTF, BRAF, BRCA1, CACNA1D, CACNA2D1, CAMKMT, CASK, CATSPERB, CCDC88A, CCDC91, CCT4, CD44, CD63, CDC27,
CDC42SE2, CDK19, CDK5RAP1, CEMIP, CEMIP2, CEP350, CHORDC1, CKAP5, CLASP1, CLIP2, CLMN, CNKSR3, CNTNAP3B, COA1, COBL, COG7, COL5A2, COMMD1, CP, CPLANE1, CREBBP, CRTC1, CRTC3, CSGALNACT1, CSTPP1,
CTNND1, CUX1, CYB5B, DAG1, DCAF1, DCAF7, DCBLD2, DENND4A, DIP2C, DIS3L, DIS3L2, DNAJC7, DOCK1, DOCK4, DST, DTNB, EAPP, EEA1, EFNA5, EGLN1, EHBP1, EIF1, EIF2AK2, EIF2S1, EIF4G3,
ELMO1, EMC7, EML4, ENSA, EPB41L1, EPB41L4A, ERC1, ERC2, EVA1C, FA2H, FAM107B, FAM135A, FAM168A, FAM177A1, FAM222B, FANCL, FBXO16, FBXO17, FBXW4, FBXW7, FCGBP, FGD6, FHIT, FKBP5, FLNA,
FNBP4, FNDC3A, FNDC3B, FOCAD, FOXK2, FRAS1, FRK, FSTL4, FTO, GABRB3, GALNT15, GDNF, GEN1, GLIS3, GLYR1, GMCL1, GMDS, GNAQ, GNB1, GNE, GOLM2, GOLPH3L, GPATCH8, GPC6, GPCPD1,
GPRC5A, GRAMD1B, GULP1, GXYLT1, HEATR5B, HERC2, HERC4, HGSNAT, HIP1, HM13, HMGCS1, HNRNPC, HNRNPU, HOOK3, HP1BP3, HSPG2, IGF2BP3, IMMP2L, INPP4B, INTS10, IQGAP2, ITGA3, ITGA6, ITGAV, JARID2,
JMJD1C, KANSL1, KCTD1, KDM2A, KDM5A, KDM5B, KDM6A, KIAA0232, KIAA0319, KIAA1958, KIDINS220, KIF14, KIFC3, KPNA3, KSR1, KYNU, LAMA5, LARGE1, LARP4, LARP4B, LCLAT1, LDLR, LGALS12, LIMCH1, LLGL2,
LMNA, LMNB2, LPCAT3, LPGAT1, LPP, LRRC23, LRRFIP2, LUC7L, LUC7L3, MAGI3, MAML3, MAP4K3, MAP4K4, MARCHF6, MARK3, MAST4, MBD5, MBNL1, MCPH1, MCU, MDFIC, MECP2, MED13L, METTL16, MFF,
MGAT5, MICU1, MICU2, MKLN1, MLPH, MLXIP, MPG, MPHOSPH9, MPZL1, MRTFA, MSRB3, MUC5B, MYO1D, MYO1E, MYO5A, MYOF, NAA25, NAMPT, NBEAL1, NCOA1, NCOA2, NCOA3, NCOR1, NEBL, NEDD4,
NF1, NFAT5, NFE2L2, NFIA, NFX1, NINL, NIPBL, NIPSNAP2, NMT1, NPLOC4, NRG1, NRSN2, NSMCE2, NSRP1, NUP62, NUP93, NUP98, NVL, OPA3, OPHN1, PAFAH1B1, PAPPA, PAPSS2, PAQR5, PARD3,
PARD3B, PARP14, PARPBP, PCCA, PCDH9, PCNX2, PCNX4, PCSK5, PDCD11, PDE10A, PDE3A, PDE4B, PDE4D, PDE7B, PDS5B, PER2, PHLPP2, PIGN, PIK3C2A, PLAUR, PLCB1, PLCE1, PLD3, PLEKHH2, PMEPA1,
PNISR, PNN, PON2, PPP1R12A, PPP1R12B, PPP1R9A, PPP5C, PPP6R3, PRKCA, PRKCE, PRKCSH, PRKD1, PRKD2, PRRC2C, PSD3, PTEN, PTGR1, PTK2, PTPRG, PTPRM, PTRH2, PUS7, QRICH1, R3HDM1, R3HDM2,
RAB3GAP2, RAB6A, RAB7A, RALGPS2, RALY, RAPH1, RBM15, RBM47, RBM6, RCOR1, REV3L, RFX7, RHPN2, RNF111, RNF145, RNF19A, ROCK2, RPTOR, RRAS2, RUSC2, SCARB1, SEC23A, SEMA3C, SEPTIN9, SERPINE1,
SGCD, SH3D19, SH3KBP1, SH3RF1, SHANK2, SHLD2, SHTN1, SIK3, SIMC1, SIPA1L3, SKIL, SLC12A2, SLC20A2, SLC22A23, SLC22A3, SLC25A2, SLC25A43, SLC38A10, SLC39A11, SLC6A4, SLTM, SMAD3, SMG6, SMYD3, SNRNP70,
SPAG9, SPATS2, SPIDR, SPPL2A, SPTBN1, SRFBP1, SRGAP1, SRRM1, SSH2, STAU1, STK24, STK39, STX5, SUCLG2, SUPT6H, SURF4, SVIL, SYNCRIP, SYNE2, SYT1, SYT17, TACC2, TAF15, TANC2, TANGO6,
TAOK1, TAOK3, TBC1D14, TBC1D8, TBL1X, TCF20, TCP11L1, TEAD1, TET3, TFG, TFPI, THRB, THSD4, THSD7A, TLN2, TM4SF1, TMEM65, TMEM87A, TMOD3, TNFRSF10B, TNFSF15, TNKS, TNRC18, TNS3, TOGARAM1,
TP63, TPD52, TPM4, TPX2, TRAF3, TRAPPC12, TRERF1, TRIO, TRPC4AP, TRPM7, TTC17, TTC27, TTC28, TTC3, UACA, UBAP2, UBE2D2, UBE2L3, UBE4B, UBR4, UNC13B, UQCC1, USO1, USP3, USP32,
USP36, VCP, VMP1, VPS13A, VPS54, WAPL, WDR20, WDR35, WDR62, WWOX, WWTR1, XPO1, XPR1, YWHAQ, ZBTB20, ZDHHC21, ZHX3, ZMYM2, ZNF148, ZNF292, ZNF638, ZNF652, ZSWIM5, ZSWIM6, ZZZ3

Set: A549 FLAVOPIRIDOL HCL 10UM 24H
